Organism: Homo sapiens
Source: Enrichr library LINCS L1000 Chem Pert
Set type: genes differentially expressed after treatment with a drug or compound
Resource: https://clue.io/

Up-regulated or higher (52):
ABCA6, ABI2, ACD, ANAPC5, ANKRD12, ANXA11, APBA1, ARIH1, ASRGL1, ATP1B1, ATP6V0C, C2CD5, C5, CA14, CCDC86, CD81, CYP2W1, CYP51A1, DAP, DHX9, DMWD, DOCK6, EP300, EPOR, ERG,
FRZB, HDC, HSPG2, HUNK, IMPG1, INO80B, JAG2, MAP7D1, NCK1, NQO2, OSBPL7, PARD3, PAX8, PGGHG, PKLR, PPP1R14B, RFPL2, RFX1, RPL18, RPS6KB1, SIGLEC8, SNCA, SPICE1, SYTL2, TCF3,
TRIM13, UCP3

Down-regulated or lower (51):
SZRD1, NIPSNAP1, HSD17B12, AHNAK, HEATR1, SLC25A46, GHITM, BLOC1S1, APOA1, ADAM18, BTRC, BHMT2, UTP25, TIPARP, SNHG20, B4GALT7, NR2E1, KCNK15, AP1M2, AKAP7, HOXA11, DOK4, AURKA, MIR9-1HG, CAPN1,
DLGAP1, ACVR1, PPP1R17, FKBP1A, BAZ2A, CHD5, BUB1, DNASE1L1, BLVRA, CA5BP1, ASGR1, CTDSP1, CDKN2A, ADRA1A, MYLK, CTDP1, ATXN7L1, AQP1, DLGAP2, IFNA2, ATP6V1E1, ATOX1, ANK2, APC2, TUBB6,
ANGPT2

Gene list: CPC006 HCC15 6H-sid 26681509-88.8
